Gene list: head and neck squamous cell carcinoma 5520 human GSE6631 sample 458
Species: Homo sapiens
Database: Enrichr library Disease Perturbations from GEO
Study: GSE6631
Set type: genes differentially expressed in disease samples or models against controls
Resource: http://www.ncbi.nlm.nih.gov/geo/

Up-regulated or higher (363):
ABCC5, ACTB, ACTC1, ACTG1, ACTL6A, ADGRG1, AGRN, AKR1B1, AKR1C1, AKR1C3, ALDOA, ALG3, ANP32B, ANXA2, ANXA2P3, ANXA8, AP2M1, AP2S1, APP, ARF1, ARF5, ARPC1B, ATP1B3, ATP6AP1, ATP6V0B,
ATP6V0C, AURKB, B2M, BANF1, BCAP31, BGN, BOLA2, BSG, BST2, CALM2, CAP1, CAV1, CBX3, CCT2, CCT3, CCT5, CCT7, CD151, CD81, CDC25B, CES1, CFL1, CKS1B, CLSTN1, CLSTN3,
COL1A1, COL1A2, COL3A1, COL4A1, COL4A2, COL5A2, COL6A1, COL6A2, COL6A3, COL7A1, COPS6, COX6A1P2, COX7A2, CPNE1, CSNK2B, CTSC, CTSD, CXCL1, CXCL8, CYAT1, CYBA, DAP, DDOST, DDR1, DDX39B,
DEFB4A, DENND2B, DUT, EEF1A1, EEF2, EFNA1, EIF3B, EIF4A2, EIF4EBP1, EIF4G1, EIF4G2, ELOC, ENO1, EPCAM, ERP29, FABP4, FAT1, FBLN2, FBN1, FN1, FSCN1, FST, FTH1, FTL, FUS,
G0S2, GANAB, GAPDH, GCLC, GDI1, GLO1, GNAS, GPAA1, GPC1, GPI, GPNMB, GPX2, GPX4, GRM4, GRN, GSTM1, GSTP1, H1-10, H2AC18, H2AZ1, HDGF, HHLA1, HLA-A, HLA-C, HLA-F,
HLA-G, HLA-J, HMGA1, HMGB2, HMGN2, HSP90AA1, HSP90AB1, HSPA5, HSPA8, HSPB1, HSPD1, IFI27, IFI30, IFITM3, IGFBP3, IGFBP7, IGHG1, IGHG4, IGHM, IGK, IL1B, IMPDH1, IRF6, ISG15, ITGA6,
ITGB4, ITPR3, JUP, KDELR1, KDELR2, KRT14, KRT16, KRT17, KRT19, KRT5, KRT6A, KRT75, KRT8, LAD1, LAMA3, LAMB3, LAMP1, LAPTM4A, LAPTM4B, LASP1, LDHA, LDHB, LGALS1, LGALS3BP, LMNB2,
LUM, LY6E, LYZ, MAGED1, MARCKSL1, MAZ, MCM2, MCM7, MDK, MFAP2, MIF, MMP1, MMP10, MMP7, MMP9, MSN, MTHFD2, MYDGF, MYH9, MYL1, MYO1B, MYOF, NDRG1, NDUFA1, NELFB,
NFE2L1, NME1-NME2, NME2, NONO, OAZ1, ODC1, OPRPN, OS9, PABPC1, PCBP1, PCBP2, PDCD6, PFN1, PFN2, PGAM1, PGK1, PHB2, PI3, PKM, PKP1, PLAU, PLEC, PLOD1, PLOD3, PLPP2,
PLTP, PLXNB2, POSTN, PPIA, PPIB, PPIF, PPM1G, PPP1CA, PRDX1, PRDX4, PSAP, PSMA6, PSMB1, PSMB2, PSMB3, PSMB4, PSMB5, PSMC1, PSMD11, PSMD2, PSMD3, PTDSS1, PTPRK, PUF60, RABAC1,
RAC1, RAMP1, RAN, RBP1, RHOC, RNF187, RNPS1, RPL12, RPL18AP3, RPL24, RPL28, RPL30, RPL37, RPL38, RPL41, RPL6, RPL7, RPL8, RPLP0, RPLP1, RPN2, RPS10, RPS15A, RPS17, RPS18,
RPS19, RPS2, RPS20, RPS21, RPS24, RPS27A, RPS29, RPS3A, RPS7, RTN4, S100A10, S100A2, SAA1, SAT1, SDC1, SEC61G, SELENOW, SEM1, SEPTIN9, SERP1, SERPINE1, SERPINE2, SERPINH1, SFN, SHC1,
SLC3A2, SLC7A5, SLN, SNRNP200, SNRPB, SNRPD2, SNRPG, SOD1, SPARC, SPINT1, SPINT2, SPP1, SSR2, SSR4, STARD7, SUMO2, SUMO3, SYN1, TAGLN2, TAPBP, TAX1BP3, TCEA1, TCN1, TGFBI, TIMP1,
TK1, TMBIM6, TMED10, TMED2, TMED9, TMEM123, TMEM147, TMSB10, TMSB4X, TNFSF10, TNNI1, TNNT3, TP63, TPD52L2, TPTEP1, TPX2, TUBA1B, TUBA4A, TUBB, TUFM, TXNRD1, TYMP, UBA1, UBB, UBC,
UBE2C, UBE2S, UPK1B, USP22, VCP, VDAC2, WARS1, YBX1, YWHAB, YWHAH, YWHAQ, YWHAZ, ZNF146

Down-regulated or lower (237):
SERPINB5, HLA-DRA, PFDN5, HSPA1B, TRIM29, CSTA, NBL1, MT1H, NACA, DUSP5, TMPRSS11D, NR4A1, DSTN, WFDC2, RGS2, RPL29, RPL37A, EZR, SPRR2C, NFKBIA, RPS8, CLU, MT1M, DUSP1, RARRES2,
KDM6B, CD74, CFHR1, ENDOU, TGM3, RPS9, SULT2B1, MAST4, KLF9, CSTB, ATP5ME, CRABP2, CFH, MT2A, BHLHE40, ACTA2, DMBT1, FOSB, CLDN5, CD24, RPS4Y1, RPSA2, DNAJB1, SASH1, SERPINB4,
RPL13A, CCL15-CCL14, TACC1, PPL, TMT1A, AQP1, RPL21, MYL9, RPL3, RPL31, CRIP1, FOS, RPL5, RPS11, HLA-DPB1, KRT1, IVL, KLF4, MCL1, TGM1, KRT4, ZFP36L2, HLA-DMB, BCL3, CLDN10,
AZGP1, EEF1B2, IL6, ARID5B, TSPO, ATF4, SERPINB1, NNMT, CCN1, IER2, KLK11, S100P, FGFR3, GPX3, SNORA21, CRIP2, XBP1, PIM1, DPT, ALDH2, ANXA1, ADIRF, ALOX12, RPLP2, LCN1,
PMP22, LOC100133583, MT1F, SPRR2D, MAFF, MUC5B, MGST2, RPS13, TSC22D1, CSRP1, PPP1R15A, PRH1, IER3, CDKN1A, IL1RN, KRT10, CLDN4, HBA1, MYH7, DSG3, FAM107A, S100A7, MB, RPL13, PNP,
IFITM2, SELENBP1, MT1B, HSPA1A, RPL36AL, ACTN4, RPL11, CD37, RACK1, MT1A, PRR4, KRT13, SPARCL1, RPS6, SPINK5, MAL, CXCR4, STATH, AHNAK, RPS5, MYH2, RPL14, SLURP1, RND3, LGALS7B,
ACKR1, CEACAM6, IFITM1, SH3BP5, LY6D, GSN, CEACAM1, COX7A1, SRF, SLPI, TSPAN8, KRT15, BTG2, PTGDS, MYCBP2, EPHA2, RHOA, JUNB, CLEC3B, MT1X, KRT76, HBB, PLPP3, HOPX, MYH11,
KLF6, IGHA1, ID1, RPL32, TAGLN, RPS25, TFF3, PSCA, PRSS3, SERPINB3, TM4SF1, APOD, IMPDH2, CCL5, CORO1A, LYPD3, MT1E, ZFP36, SCEL, TRAC, S100A9, ETF1, IGFBP4, KLK13, LMNA,
TACSTD2, FGFBP1, JUND, RPL9, AQP3, TPT1, HSPA6, RPL15, ECM1, CCL2, RPL22, EMP1, ALDH3A1, S100A8, SOD3, MALL, OTUD4, TRBC1, MT3, VIM, RPL34, SERPING1, RPL27A, CRYAB, NMU,
IGFBP6, PITX1, TUBB2A, HLA-E, MYL2, SPRR1A, TXN, FAU, SERPINB2, ABLIM1, SLC2A3, HLA-DPA1
